Gene list: YBEY
Species: Homo sapiens
Database: Harmonizome dataset CM4AI KOLF21J CRISPRi Gene Perturbation Atlas
Description: ybeY metallopeptidase (putative).  (NCBI Entrez Gene Database, 54059)
Set type: gene perturbation
Association: gene-gene perturbation associations by differential expression of gene A following perturbation of gene B
Measurement: gene expression by RNA-seq

Increased expression (235):
PLCXD3, UCP1, PAX4, PRL, GPR26, GIMAP2, GIMAP4, TGFB3, CA1, ARSF, RFPL3, GJB5, OR10A3, UMOD, KLHL34, COL19A1, MYBL2, FAM90A26, CD96, SLC5A9, NPAP1, AKR7L, GPR52, PGBDF, PTGER3,
PTGER4, TPH1, OR4E2, AMPD1, NLRP8, LPO, ZNF398, ZNF648, ANGPTL3, SLX1A, ST18, WAS, EMCN, SLC10A6, TDRD6, TDRD9, KCNE4, ACVRL1, DLX4, SHH, IL2RA, TERF1, JCHAIN, MYO1A, CCNK,
LOC107986837, H2BC3, MPIG6B, TRARG1, CBLIF, LORICRIN, SMIM38, SQOR, H2BC1, HAO2, RAG1, PPDPFL, CFAP107, IHO1, SAXO5, CIMAP2, SPMIP2, FAM240A, LRRC8C-DT, CIMAP1B, SMIM45, C20orf204, SMIM43, CENPVL1, MCHR1,
TPRA1, PGA5, LENG9, PIWIL1, PIWIL2, SLC12A3, C1QTNF9, SLC9A3, LRIT3, PTPRQ, PCDHA7, PXDC1, FOXD4L5, TINAG, LOC124906892, HBG2, CD300LF, KCNQ5, PROX2, ADRB1, F5, GATA3, PARVG, PRDM7, IL12RB1,
CCDC166, KLHL6, CYP26B1, SLC22A24, P2RX2, KLK3, KLK2, CHRNA6, UTS2R, MESP2, ITGB7, KCNN4, VWA3B, EVPLL, VNN1, CXCR4, SMIM23, TBC1D10C, SPATA4, ZCCHC12, CLEC4G, FIBIN, DRD3, AMN, ANKRD53,
GPR149, SERPINB3, SERPINB8, IL27, OTP, ETV3L, WNT2, MCL1, LY6G6C, RASA4, CSF1R, CYTH4, TPPP3, NTN5, NR5A1, TMEM31, CTSF, PRTN3, LHX2, BCL2L15, CDH22, OR52N2, C5AR2, HSF5, PHOSPHO1,
BMX, KCTD11, RND3, PATE2, RNF224, APOH, GNA12, HHIPL2, RORC, GPR50, NUTM2F, NUTM2G, POU3F3, C9orf57, PTGDR, DNAJC22, POTEJ, IL12A, ZMYND12, DNAJB13, CH25H, OR56A3, SNTN, CSTA, CIB3,
SHOX2, CST1, TTLL10, IGFBP1, AQP1, HAMP, PLXNA4, ZFP37, FANCA, NACC2, POMC, COMT, COL4A4, PTGFRN, ZNF430, DGCR2, BCAS1, ADCY8, ZMAT4, CAMKMT, DSN1, TBC1D9B, NXPH1, DNAJB6, INVS,
PPP1R36, SPRY1, JARID2, MARK4, VPS33B, GPHRA, ARK2N, PALM2AKAP2, UBASH3B, CDV3, FMNL2, RPL14, MORF4L2, TMEM44, PUM3, ARMC5, ZNF544, SPTSSB, RCC1, IMPDH2, RTKN2, BTNL9, RNF14, PCSK5, HNRNPF,
ZFYVE19, BIRC5, DBNDD2, ZER1, C1QBP, RRAGC, PEA15, SPAST, XRCC2, RGS20

Decreased expression (117):
H2BC26 TTC21A PCDHB3 PLXNB1 CEP19 RGL4 CD164L2 KYNU MUC20 ZC3H15 ETV2 MYL7 PLA2G10 GPR78 CHTF8 ALDH1A1 EFEMP2 GSTP1 TRIM17 NXPH4 ZNF524 AANAT RIPK4 APOBEC3B SPATC1
SYT17 CNGA4 SLC10A1 PLEKHD1 NHLRC1 S1PR1 C1orf87 TBX22 ABCC9 INHBE SLC26A9 FAM24B THEM6 ACTR3C BTNL8 PEF1 OPLAH LRRK2 MYH7B IRGM TEKT3 LAIR1 PDSS2 HNRNPA1 GOLGA8H
KLK14 CARD6 DRC1 SBSPON MGAT4B CYTIP CACNA1E TNRC18 COX5A DGKG PLA2G4B CD79B EPB41L4A CDCP1 OGFOD3 ZNG1B MYO1H RBPJL NDUFB9 RBP1 XBP1 KANSL1L NUDT7 INTS2 PRDX2
SH3BGRL2 CSRP2 HOMER3 ATXN7L3B UPF1 EIF4A1 FUOM HSDL1 NICN1 FBXO43 RANBP1 HYLS1 TMSB10 OR2A7 DDX60 TTYH1 NR6A1 TMC5 AP1G1 SYTL1 ARL14EP IFI30 PSME3 STAG2 ELOC
SDE2 ZNF670 LSM4 PPP1R37 ZBED8 REPIN1 MYCL POFUT1 MTMR3 NDUFB11 ALG10 CHST2 PICK1 TOMM5 FANCM WRAP53 PRKCI
